Organism: Homo sapiens
Source: Harmonizome dataset NIBR DRUG-seq U2OS MoA Box Gene Expression Profiles
Set type: drug perturbation
Association: gene-drug perturbation associations by differential expression of gene following drug perturbation
Measurement: gene expression by RNA-seq

Increased expression (2):
- NDUFA11 (NADH:ubiquinone oxidoreductase subunit A11)
- RPS15 (ribosomal protein S15)

Gene list: CA-00-AR16_0.01uM
Dose=0.01uM, (E)-2-(1H-Benzo[d]imidazol-2-ylthio)-N'-(5-bromo-2-hydroxybenzylidene)propanehydrazide, soluble adenylyl cyclase inhibitor targeting ADCY10 (Novartis, 135496218)
Link: https://pubchem.ncbi.nlm.nih.gov/compound/135496218
